Organism: Mus musculus (genes given as human orthologs)
Source: ChEA3 benchmark signatures
Content: genes that go up after a single transcription factor is knocked out, knocked down or overexpressed (GEO study)

Genes (263):
ACAD9, ACTN1, ACTN3, ADAM8, AEBP2, AGAP3, ALAS1, ANGEL2, ANK1, APLP2, APP, ARF4, ARHGAP1, ARL2BP, ARMC10, ATF4, ATP6V0B, ATP6V1C1, ATP6V1H, AZIN1, BASP1, BCL10, BHLHE40, BIRC2, BLK,
BLNK, BMI1, BNIP3, BNIP3L, CASK, CASP4, CCDC186, CCDC50, CCNB1IP1, CD74, CD83, CDC42SE2, CDCA7L, CDS2, CHORDC1, CLIC4, CLIP1, CLK1, CLPTM1, CMBL, CMTM6, COG6, COL5A2, COPA, CRELD2,
CSDE1, CTSH, CTSS, DAP, DCN, DDX5, DLG1, DNAJB1, DOCK9, DSG2, DTX2, DUSP16, EEF1A1, EEF2, EIF1, EIF3C, EIF5, ELOVL5, ENO2, ENTPD4, ERO1A, ERO1B, FAM107B, FOSB, FSCN1,
GADD45B, GAS6, GDI1, GGTA1P, GNAI3, GRIN2C, GRINA, GTF2A1, HAGH, HAL, HDC, HEBP1, HIF1A, HSP90AB1, HSP90B1, HSPA9, IFT25, IGKC, IGSF8, IL13, IL15RA, IL17RA, IL1R2, IL1RN, INPP5B,
IRF1, IRF4, IRF8, ITM2C, JARID2, KIT, KLC1, KLF6, KPNA3, KRT8, KRTCAP2, LAMP1, LAPTM5, LCP1, LIMA1, LLGL2, LY75, MAOA, MARCHF6, MCCC1, MCL1, MEF2D, MFHAS1, MIF4GD, MNDA,
MRPL13, MSC, MSN, MT1A, MT2A, NAMPT, NFKB1, NFKB2, NPC2, NSMCE1, NUCB1, NUP54, NUP85, PABPC1, PABPN1, PARM1, PFKL, PGK1, PGM2, PIM1, PITPNC1, PKIA, PLA2G4A, PLP2, PLSCR1,
PNP, PNRC2, POLR2M, PPP1R15A, PPP1R15B, PPP3R1, PPP6R3, PRKAR1A, PRNP, PRPF6, PSAP, PTGS2, PTK2B, PTPN1, PTPN13, PTPN9, PUM2, RAC1, RAC2, RACK1, RAD21, RAD50, RAP1GAP, RBMS1, RELA,
RELB, RETREG1, RIOK3, RNF11, RNF145, RNF181, RNF19B, ROGDI, RPL10, RPL13, RPL19, RPL22L1, RPL23A, RPL28, RPL3, RPL34, RPL6, RPL8, RPLP0, RPS17, RPS19, RPS23, RPS28, RPS3, RPS5,
RPS6, RPS7, RRAGC, S100A13, S100A3, S100A6, SAMD4B, SAR1A, SARAF, SBDS, SELENOF, SELENOT, SEPTIN9, SERPINB9, SERPINI1, SGPL1, SLC20A1, SLC25A36, SLC35B1, SLC3A2, SLC41A1, SLC7A7, SLCO5A1, SMPDL3A, SNX10,
SPIB, SPOP, SQSTM1, SRGN, SRRT, SRSF2, STAT3, STX7, SUMO3, SURF4, SYNGR2, TANGO2, TCF7, TENT5C, TIMP3, TKT, TLE3, TMEM165, TMEM176B, TMPO, TNFAIP8, TNFSF9, TNIP1, TOR1AIP2, TRAF6,
TRIM28, TSPO, UBC, USP15, UTF1, YBX1, YIPF1, YIPF4, YWHAZ, ZFAND6, ZFP36, ZP2, ZWINT

Experiment: AIRE KO MOUSE GSE2585 CREEDSID GENE 273 UP
